Set: BRD-K26016896
Species: Homo sapiens
Database: Harmonizome dataset LINCS L1000 CMAP Chemical Perturbation Consensus Signatures
Set type: small molecule perturbation
Association: gene-small molecule associations by differential expression of gene following small molecule perturbation
Measurement: gene expression by L1000 assay

Increased expression (44):
- NKX2-1 (NK2 homeobox 1)
- TG (thyroglobulin)
- PLOD2 (procollagen-lysine,2-oxoglutarate 5-dioxygenase 2)
- ECHDC3 (enoyl-CoA hydratase domain containing 3)
- GPR52 (G protein-coupled receptor 52)
- CXCL9 (C-X-C motif chemokine ligand 9)
- PAICS (phosphoribosylaminoimidazole carboxylase and phosphoribosylaminoimidazolesuccinocarboxamide synthase)
- TMEM243 (transmembrane protein 243)
- GNG4 (G protein subunit gamma 4)
- CD1A (CD1a molecule)
- PRKG2 (protein kinase cGMP-dependent 2)
- SLC26A4 (solute carrier family 26 member 4)
- RPA3 (replication protein A3)
- PSMF1 (proteasome inhibitor subunit 1)
- CA14 (carbonic anhydrase 14)
- TCEAL2 (transcription elongation factor A like 2)
- CISH (cytokine inducible SH2 containing protein)
- HSD17B6 (hydroxysteroid 17-beta dehydrogenase 6)
- MDFIC (MyoD family inhibitor domain containing)
- CHRM4 (cholinergic receptor muscarinic 4)
- ADAM5 (ADAM metallopeptidase domain 5 (pseudogene))
- ZIC3 (Zic family zinc finger 3)
- HP1BP3 (heterochromatin protein 1 binding protein 3)
- DHX32 (DEAH-box helicase 32 (putative))
- CNR2 (cannabinoid receptor 2)
- GLI2 (GLI family zinc finger 2)
- PTPRN2 (protein tyrosine phosphatase receptor type N2)
- WFS1 (wolframin ER transmembrane glycoprotein)
- KIF2C (kinesin family member 2C)
- TSHR (thyroid stimulating hormone receptor)
- RRAS2 (RAS related 2)
- ZNF250 (zinc finger protein 250)
- IL21R (interleukin 21 receptor)
- TRAT1 (T cell receptor associated transmembrane adaptor 1)
- ZPBP (zona pellucida binding protein)
- GDPD2 (glycerophosphodiester phosphodiesterase domain containing 2)
- A1CF (APOBEC1 complementation factor)
- CLCN2 (chloride voltage-gated channel 2)
- MAPK13 (mitogen-activated protein kinase 13)
- OPRK1 (opioid receptor kappa 1)
- PCYOX1 (prenylcysteine oxidase 1)
- ACOX2 (acyl-CoA oxidase 2)
- QRICH1 (glutamine rich 1)
- CDK6 (cyclin dependent kinase 6)

Decreased expression (83):
ZNF106, AMPD1, CASQ1, ATP2A1, TPM3, MYOZ2, TNNI1, TNNI2, ACTN2, MYL11, KLHL41, TNFAIP2, TRDN, NEB, IGHMBP2, MYOT, TNNC2, TCAP, IFNAR2, TLR5, CSRP3, MYBPC1, HRC, SLC2A6, MYH3,
SMPX, GPR25, NPEPL1, PDLIM5, COPS7A, TBC1D8, MYH2, CACNG2, GABRP, MYOM1, DUSP13B, MB, COX6A2, MYOZ1, APOBEC2, HDAC9, TNNT3, CKMT2, MYH7, SYNPO2L, PLCB1, TTN, ACTA1, OTUD4, TRAPPC12,
CKM, TPPP3, TNNC1, RYR1, CACNG1, DCAF6, CBLIF, MYL2, PDE4DIP, OXTR, MYL3, MYOM2, SETD5, SLN, RHBDF2, ALDH3B1, SLC4A1AP, OSBPL11, PCDHA10, CSRP1, HCLS1, MYBPC2, KHSRP, TLR4, GASK1B,
ATP2A2, MYF6, SLC49A3, HOXD13, C1RL, ENO3, MYF5, WDR7
